Gene list: SBI-0640756_SHP-77
Species: Homo sapiens
Database: Harmonizome dataset Tahoe Therapeutics Tahoe 100M Perturbation Atlas
Description: SBI-0640756 perturbation in SHP-77 cell line (Tahoe Therapeutics)
Set type: drug perturbation
Association: gene-drug perturbation associations by differential expression of gene following drug perturbation
Measurement: gene expression by RNA-seq

Increased expression (100):
- HSP90AA1 (heat shock protein 90 alpha family class A member 1)
- STC1 (stanniocalcin 1)
- ENO1 (enolase 1)
- HSP90B1 (heat shock protein 90 beta family member 1)
- PTMA (prothymosin alpha)
- RPS3 (ribosomal protein S3)
- HSP90AB1 (heat shock protein 90 alpha family class B member 1)
- INHBA (inhibin subunit beta A)
- RPL4 (ribosomal protein L4)
- VGF (VGF nerve growth factor inducible)
- CALCA (calcitonin related polypeptide alpha)
- EGR1 (early growth response 1)
- MAP1B (microtubule associated protein 1B)
- RPS6 (ribosomal protein S6)
- FTL (ferritin light chain)
- RPS12 (ribosomal protein S12)
- RPL26 (ribosomal protein L26)
- MT2A (metallothionein 2A)
- RPL37A (ribosomal protein L37a)
- RPL37 (ribosomal protein L37)
- GAPDH (glyceraldehyde-3-phosphate dehydrogenase)
- EIF1 (eukaryotic translation initiation factor 1)
- IFI6 (interferon alpha inducible protein 6)
- RPS17 (ribosomal protein S17)
- RPS8 (ribosomal protein S8)
- RPS27A (ribosomal protein S27a)
- FNDC3A (fibronectin type III domain containing 3A)
- RPL7 (ribosomal protein L7)
- RPL23 (ribosomal protein L23)
- RPL5 (ribosomal protein L5)
- IGFBP2 (insulin like growth factor binding protein 2)
- HSPA5 (heat shock protein family A (Hsp70) member 5)
- ACTG1 (actin gamma 1)
- DSTN (destrin, actin depolymerizing factor)
- S100A9 (S100 calcium binding protein A9)
- TMSB4X (thymosin beta 4 X-linked)
- RPS19 (ribosomal protein S19)
- RPLP1 (ribosomal protein lateral stalk subunit P1)
- KPNB1 (karyopherin subunit beta 1)
- LOC112694756 (uncharaterized LOC112694756)
- B2M (beta-2-microglobulin)
- RPL31 (ribosomal protein L31)
- PABPC1 (poly(A) binding protein cytoplasmic 1)
- ATP5F1E (ATP synthase F1 subunit epsilon)
- HSPD1 (heat shock protein family D (Hsp60) member 1)
- ARL6IP1 (ARL6 interacting reticulophagy regulator 1)
- PKM (pyruvate kinase M1/2)
- RPL30 (ribosomal protein L30)
- CPE (carboxypeptidase E)
- HLA-A (major histocompatibility complex, class I, A)
- RPS25 (ribosomal protein S25)
- TMSB10 (thymosin beta 10)
- SCG3 (secretogranin III)
- RPL36 (ribosomal protein L36)
- RPL11 (ribosomal protein L11)
- EEF2 (eukaryotic translation elongation factor 2)
- RPL17-C18orf32 (RPL17-C18orf32 readthrough)
- ISG15 (ISG15 ubiquitin like modifier)
- TENT5A (terminal nucleotidyltransferase 5A)
- NR3C1 (nuclear receptor subfamily 3 group C member 1)
- RPL12 (ribosomal protein L12)
- RPS5 (ribosomal protein S5)
- PGK1 (phosphoglycerate kinase 1)
- RPL35 (ribosomal protein L35)
- RACK1 (receptor for activated C kinase 1)
- RPL38 (ribosomal protein L38)
- RPS16 (ribosomal protein S16)
- PSMA7 (proteasome 20S subunit alpha 7)
- LDHA (lactate dehydrogenase A)
- BZW1 (basic leucine zipper and W2 domains 1)
- RPS27 (ribosomal protein S27)
- TPT1 (tumor protein, translationally-controlled 1)
- RPS29 (ribosomal protein S29)
- ATP5F1B (ATP synthase F1 subunit beta)
- SRRM2 (serine/arginine repetitive matrix 2)
- RPL19 (ribosomal protein L19)
- TOP2A (DNA topoisomerase II alpha)
- RPS21 (ribosomal protein S21)
- UQCRB (ubiquinol-cytochrome c reductase binding protein)
- UBA52 (ubiquitin A-52 residue ribosomal protein fusion product 1)
- CALM2 (calmodulin 2)
- CHGB (chromogranin B)
- KIF5B (kinesin family member 5B)
- RPS14 (ribosomal protein S14)
- CALR (calreticulin)
- RPL18 (ribosomal protein L18)
- YBX1 (Y-box binding protein 1)
- RPL8 (ribosomal protein L8)
- SET (SET nuclear proto-oncogene)
- TPM3 (tropomyosin 3)
- RPL32 (ribosomal protein L32)
- RABGEF1 (RAB guanine nucleotide exchange factor 1)
- RPL7A (ribosomal protein L7a)
- MXI1 (MAX interactor 1, dimerization protein)
- RPS2 (ribosomal protein S2)
- CHGA (chromogranin A)
- PA2G4 (proliferation-associated 2G4)
- LRRFIP1 (LRR binding FLII interacting protein 1)
- RPL34 (ribosomal protein L34)
- RPL35A (ribosomal protein L35a)

Decreased expression (100):
- NALF1 (NALCN channel auxiliary factor 1)
- NRG1 (neuregulin 1)
- GPC6 (glypican 6)
- SMYD3 (SET and MYND domain containing 3)
- CACNA1D (calcium voltage-gated channel subunit alpha1 D)
- ESRRG (estrogen related receptor gamma)
- RORA (RAR related orphan receptor A)
- TENM1 (teneurin transmembrane protein 1)
- ROBO1 (roundabout guidance receptor 1)
- PDE10A (phosphodiesterase 10A)
- KCNB2 (potassium voltage-gated channel subfamily B member 2)
- PDE4B (phosphodiesterase 4B)
- DTNA (dystrobrevin alpha)
- GMDS (GDP-mannose 4,6-dehydratase)
- KCND2 (potassium voltage-gated channel subfamily D member 2)
- GRB10 (growth factor receptor bound protein 10)
- PELI2 (pellino E3 ubiquitin protein ligase family member 2)
- ADGRL3 (adhesion G protein-coupled receptor L3)
- CAMK1D (calcium/calmodulin dependent protein kinase ID)
- NKAIN2 (sodium/potassium transporting ATPase interacting 2)
- CACNA2D1 (calcium voltage-gated channel auxiliary subunit alpha2delta 1)
- MCTP1 (multiple C2 and transmembrane domain containing 1)
- EPHA6 (EPH receptor A6)
- TRIO (trio Rho guanine nucleotide exchange factor)
- GPC5 (glypican 5)
- ADARB2 (adenosine deaminase RNA specific B2 (inactive))
- GBE1 (1,4-alpha-glucan branching enzyme 1)
- MSI2 (musashi RNA binding protein 2)
- DENND1A (DENN domain containing 1A)
- CADM1 (cell adhesion molecule 1)
- BCL2 (BCL2 apoptosis regulator)
- RAD51B (RAD51 paralog B)
- SNTG1 (syntrophin gamma 1)
- PLCB1 (phospholipase C beta 1)
- CNTNAP2 (contactin associated protein 2)
- EXT1 (exostosin glycosyltransferase 1)
- NIPBL (NIPBL cohesin loading factor)
- CHD7 (chromodomain helicase DNA binding protein 7)
- RPH3AL (rabphilin 3A like (without C2 domains))
- TSHZ2 (teashirt zinc finger homeobox 2)
- FNDC3B (fibronectin type III domain containing 3B)
- MBNL2 (muscleblind like splicing regulator 2)
- DIP2C (DIP2 acetate--CoA ligase C (putative))
- SCFD2 (sec1 family domain containing 2)
- UGGT2 (UDP-glucose glycoprotein glucosyltransferase 2)
- PSME4 (proteasome activator subunit 4)
- NELL1 (neural EGFL like 1)
- FHIT (fragile histidine triad diadenosine triphosphatase)
- NLGN1 (neuroligin 1)
- PCBP3 (poly(rC) binding protein 3)
- EFNA5 (ephrin A5)
- LINGO2 (leucine rich repeat and Ig domain containing 2)
- UBR5 (ubiquitin protein ligase E3 component n-recognin 5)
- RALGAPA2 (Ral GTPase activating protein catalytic subunit alpha 2)
- ADGRL2 (adhesion G protein-coupled receptor L2)
- AUTS2 (activator of transcription and developmental regulator AUTS2)
- GRIK1 (glutamate ionotropic receptor kainate type subunit 1)
- NOVA1 (NOVA alternative splicing regulator 1)
- GLS2 (glutaminase 2)
- PLOD2 (procollagen-lysine,2-oxoglutarate 5-dioxygenase 2)
- PTPRN2 (protein tyrosine phosphatase receptor type N2)
- NFIA (nuclear factor I A)
- PSD3 (pleckstrin and Sec7 domain containing 3)
- RIMS2 (regulating synaptic membrane exocytosis 2)
- RALYL (RALY RNA binding protein like)
- SERGEF (secretion regulating guanine nucleotide exchange factor)
- PIAS2 (protein inhibitor of activated STAT 2)
- CNOT1 (CCR4-NOT transcription complex subunit 1)
- EXOC4 (exocyst complex component 4)
- KLHL29 (kelch like family member 29)
- PPP6R3 (protein phosphatase 6 regulatory subunit 3)
- RPTOR (regulatory associated protein of MTOR complex 1)
- ZNF804A (zinc finger protein 804A)
- PTK2 (protein tyrosine kinase 2)
- IGF2BP3 (insulin like growth factor 2 mRNA binding protein 3)
- TOX (thymocyte selection associated high mobility group box)
- VPS13B (vacuolar protein sorting 13 homolog B)
- JAZF1 (JAZF zinc finger 1)
- IMMP2L (inner mitochondrial membrane peptidase subunit 2)
- PIK3C3 (phosphatidylinositol 3-kinase catalytic subunit type 3)
- ASAP1 (ArfGAP with SH3 domain, ankyrin repeat and PH domain 1)
- DACH1 (dachshund family transcription factor 1)
- NRXN1 (neurexin 1)
- ASIC2 (acid sensing ion channel subunit 2)
- TBC1D22A (TBC1 domain family member 22A)
- PCDH9 (protocadherin 9)
- RNF213 (ring finger protein 213)
- AUH (AU RNA binding methylglutaconyl-CoA hydratase)
- SYT1 (synaptotagmin 1)
- FAF1 (Fas associated factor 1)
- ANKRD28 (ankyrin repeat domain 28)
- ERRFI1 (ERBB receptor feedback inhibitor 1)
- CHST8 (carbohydrate sulfotransferase 8)
- CAMTA1 (calmodulin binding transcription activator 1)
- AKT3 (AKT serine/threonine kinase 3)
- TPD52 (tumor protein D52)
- EYA2 (EYA transcriptional coactivator and phosphatase 2)
- PITPNM2 (phosphatidylinositol transfer protein membrane associated 2)
- STT3B (STT3 oligosaccharyltransferase complex catalytic subunit B)
- HDAC9 (histone deacetylase 9)
